DNPH1
Homo sapiens, Harmonizome dataset CM4AI KOLF21J CRISPRi Gene Perturbation Atlas

2'-deoxynucleoside 5'-phosphate N-hydrolase 1. This gene was identified on the basis of its stimulation by c-Myc protein. The latter is a transcription factor that participates in the regulation of cell proliferation, differentiation, and apoptosis. The exact function of this gene is not known but studies in rat suggest a role in cellular proliferation and c-Myc-mediated transformation. Two alternative transcripts encoding different proteins have been described. [provided by RefSeq, Jul 2008] (NCBI Entrez Gene Database, 10591)

Set type: gene perturbation
Association: gene-gene perturbation associations by differential expression of gene A following perturbation of gene B
Measurement: gene expression by RNA-seq

Increased expression (237):
ATP13A5, RRAD, SIRPB1, TMEM191B, CCL5, XCL1, SCNN1G, SLC30A4, ADH1A, DIRAS3, TAS2R8, KRT24, HORMAD2, TM4SF1, RGS9BP, FPR2, MYBPHL, RASL10A, MAP3K7CL, NPAP1, ROBO4, KNG1, CABP4, TMEM176A, CA6,
SLC39A5, MPP4, RXRG, SERTM1, PNLDC1, ZNF804A, EMCN, ERAP2, CCDC87, OR5A1, HIGD1C, OVCH1, JCHAIN, NAA11, HERPUD1, C3orf22, TDRD6, C9orf152, GMFG, SPP2, KCNE4, PSCA, FABP12, NUDT18, RHOJ,
IZUMO4, LRTM3, GBP1, RAG2, RHCG, STX11, FIMP1, C20orf202, RDH8, MS4A3, HNF1B, SOAT2, PHF24, HTD2, DEPP1, COXFA4L3, SPEGNB, FAM240A, C20orf204, GSTT4, SPDYE9, VXN, CFAP141, AJM1, MARCHF10,
LRRC72, PLEK2, C10orf67, SLC22A25, OLAH, MAL, FAM43B, PTGDR2, PCDHB11, GGT6, SLFN14, ACTL8, ZIC4, RNF113B, C1QL4, ARHGAP15, VCX3A, ADIG, C7, SAA1, UTS2, SBSN, CACNG4, PRR18, KCNT1,
LIPJ, GALP, A3GALT2, SPATA3, CLEC4G, IL36R, MAB21L3, C22orf42, BAHCC1, EVPLL, IFITM5, VWA3A, CDK20, PLET1, WFDC6, TBC1D10C, HAMP, C18orf63, CDC20B, EBLN1, HSD17B13, THTPA, HHLA2, CXCR2, CYSLTR1,
LRRIQ3, PPP1R14D, KLK15, SLC25A31, IGIP, CPN2, ADAM11, NPY2R, ZNF831, FCER1G, BHLHA15, LRRC26, HLA-DQB2, RGS4, FUOM, PENK, OR7D2, SIRPD, CHRNA2, UTS2B, HLA-DQA1, C8G, EXT2, CRYBA4, DMRT2,
OR14J1, SIDT1, FBXO39, IFNE, ABRA, PMS1, MMP10, AQP1, SCN3A, MTG2, GPRC5D, C5AR2, SLC7A2, SLITRK1, CBR3, ST18, HTR4, XCR1, PSMA8, MAGEA10, TUBAL3, APOL1, CYP2C19, VWC2L, NLRP11,
LOXL4, GLB1L, TBC1D26, ICAM5, ZNF474, KRT15, CPO, NEUROD4, MNX1, CALML6, DBX2, PTGDR, TRAP1, PIRT, KCTD21, TFF3, PRSS53, CFAP90, NOS1AP, SEMA6A, DIAPH3, TOR3A, GLTP, ZNF239, MYO5B,
HS3ST4, HPGD, LMX1B, ILF2, RAB36, USP50, HCN1, BSDC1, SLC2A4RG, AXL, ADCK1, MYO18B, ARRDC4, ABCC8, IDI2, GPATCH4, TMEM192, RRAGC, TNRC6A, TATDN3, D2HGDH, FOXL2NB, PCP4, ANKRD13B, TNIK,
TTLL11, NDUFS2, MXRA8, DZIP1, BLTP2, TPD52L2, SUCLA2, SPRYD4, STK16, RANBP3, PGBD2, HSBP1L1

Decreased expression (104):
- CD34 (CD34 molecule)
- GLRA3 (glycine receptor alpha 3)
- GABRA6 (gamma-aminobutyric acid type A receptor subunit alpha6)
- CHRND (cholinergic receptor nicotinic delta subunit)
- OVGP1 (oviductal glycoprotein 1)
- CPED1 (cadherin like and PC-esterase domain containing 1)
- ACOT1 (acyl-CoA thioesterase 1)
- SLC9B1 (solute carrier family 9 member B1)
- SCRG1 (stimulator of chondrogenesis 1)
- TMEM82 (transmembrane protein 82)
- NUTM2A (NUT family member 2A)
- VPREB3 (V-set pre-B cell surrogate light chain 3)
- IRX4 (iroquois homeobox 4)
- TMEM87A (transmembrane protein 87A)
- SNX13 (sorting nexin 13)
- ACRBP (acrosin binding protein)
- LOC102724877 (uncharacterized LOC102724877)
- FGF16 (fibroblast growth factor 16)
- MMP3 (matrix metallopeptidase 3)
- KIZ (kizuna centrosomal protein)
- SERINC4 (serine incorporator 4)
- MKNK2 (MAPK interacting serine/threonine kinase 2)
- HNRNPR (heterogeneous nuclear ribonucleoprotein R)
- PRDM6 (PR/SET domain 6)
- SCNN1B (sodium channel epithelial 1 subunit beta)
- SCN1B (sodium voltage-gated channel beta subunit 1)
- PRELID3B (PRELI domain containing 3B)
- SLC49A3 (solute carrier family 49 member 3)
- LRRC8C-DT (LRRC8C divergent transcript)
- C5 (complement C5)
- ZC3H11C (zinc finger CCCH-type containing 11C)
- CD53 (CD53 molecule)
- TRIM50 (tripartite motif containing 50)
- ZSWIM1 (zinc finger SWIM-type containing 1)
- BMI1 (BMI1 proto-oncogene, polycomb ring finger)
- SYNPO (synaptopodin)
- PCDH12 (protocadherin 12)
- SSC5D (scavenger receptor cysteine rich family member with 5 domains)
- MIGA1 (mitoguardin 1)
- ZDHHC7 (zDHHC palmitoyltransferase 7)
- ADH4 (alcohol dehydrogenase 4 (class II), pi polypeptide)
- PCGF1 (polycomb group ring finger 1)
- FAM133A (family with sequence similarity 133 member A)
- PTCH2 (patched 2)
- GCHFR (GTP cyclohydrolase I feedback regulator)
- SMARCB1 (SWI/SNF related BAF chromatin remodeling complex subunit B1)
- TRNAU1AP (tRNA selenocysteine 1 associated protein 1)
- ANKEF1 (ankyrin repeat and EF-hand domain containing 1)
- MED17 (mediator complex subunit 17)
- KIF21B (kinesin family member 21B)
- SLC30A1 (solute carrier family 30 member 1)
- PIK3CA (phosphatidylinositol-4,5-bisphosphate 3-kinase catalytic subunit alpha)
- RAB10 (RAB10, member RAS oncogene family)
- FZD7 (frizzled class receptor 7)
- CRYGD (crystallin gamma D)
- MIX23 (mitochondrial matrix import factor 23)
- SMARCA1 (SNF2 related chromatin remodeling ATPase 1)
- DNAJA2 (DnaJ heat shock protein family (Hsp40) member A2)
- IRF4 (interferon regulatory factor 4)
- CARMIL3 (capping protein regulator and myosin 1 linker 3)
- BRINP2 (BMP/retinoic acid inducible neural specific 2)
- SPMIP5 (sperm microtubule inner protein 5)
- SPAG9 (sperm associated antigen 9)
- GRAMD1C (GRAM domain containing 1C)
- MRPL18 (mitochondrial ribosomal protein L18)
- ZNF500 (zinc finger protein 500)
- ANP32B (acidic nuclear phosphoprotein 32 family member B)
- RAD51AP1 (RAD51 associated protein 1)
- OR2A42 (olfactory receptor family 2 subfamily A member 42)
- ITLN2 (intelectin 2)
- GLB1L2 (galactosidase beta 1 like 2)
- REST (RE1 silencing transcription factor)
- ACBD7 (acyl-CoA binding domain containing 7)
- RNF6 (ring finger protein 6)
- FAM117B (family with sequence similarity 117 member B)
- GCDH (glutaryl-CoA dehydrogenase)
- PAQR3 (progestin and adipoQ receptor family member 3)
- SERPINF2 (serpin family F member 2)
- TAOK1 (TAO kinase 1)
- EMC9 (ER membrane protein complex subunit 9)
- ALDH9A1 (aldehyde dehydrogenase 9 family member A1)
- DNPH1 (2'-deoxynucleoside 5'-phosphate N-hydrolase 1)
- NUTM2E (NUT family member 2E)
- HDAC5 (histone deacetylase 5)
- HEXIM2 (HEXIM P-TEFb complex subunit 2)
- PSMA2 (proteasome 20S subunit alpha 2)
- RIOK2 (RIO kinase 2)
- PKIB (cAMP-dependent protein kinase inhibitor beta)
- ZCCHC2 (zinc finger CCHC-type containing 2)
- MECOM (MDS1 and EVI1 complex locus)
- JSRP1 (junctional sarcoplasmic reticulum protein 1)
- TRMT1 (tRNA methyltransferase 1)
- C19orf33 (chromosome 19 open reading frame 33)
- PRDM15 (PR/SET domain 15)
- RAB29 (RAB29, member RAS oncogene family)
- DOHH (deoxyhypusine hydroxylase)
- TOPORS (TOP1 binding arginine/serine rich protein, E3 ubiquitin ligase)
- CANT1 (calcium activated nucleotidase 1)
- C19orf38 (chromosome 19 open reading frame 38)
- NCOA5 (nuclear receptor coactivator 5)
- ESRRB (estrogen related receptor beta)
- APOBEC3C (apolipoprotein B mRNA editing enzyme catalytic subunit 3C)
- CDC42EP3 (CDC42 effector protein 3)
- IRS2 (insulin receptor substrate 2)
